Organism: Homo sapiens
Source: CM4AI KOLF21J CRISPRi Gene Perturbation Atlas, Harmonizome

Up-regulated genes (225):
A1CF, ABCB11, ACOT12, ACR, ALDH8A1, ALLC, ALOX5AP, AMH, ANKRD12, ANOS1, ARPC2, ARR3, B4GAT1, BIRC3, BIVM, BRIP1, C1QL2, C2orf80, CABS1, CASQ2, CCER2, CCR9, CD177, CD52, CDCP2,
CEP85, CERKL, CFAP107, CFAP47, CFAP58, CGB3, CHMP7, CHRM4, CIDEC, CLDN34, COL1A2, COL4A2, COPZ2, CPA1, CRH, CXCL13, CXCL2, CXCR2, CYTH4, DCN, DDIT4L, DEFB134, DEPP1, DIRAS2, DMD,
DUOX2, DYNLT2, EBI3, EFNB2, ENTPD8, ERVV-2, FAHD1, FAM153A, FAM216B, FAM81B, FFAR4, FKBP15, FOSB, FPR3, GABRB2, GABRR2, GAD1, GALNT15, GK3, GLUD2, GNA15, GOLGA7B, GOLPH3L, GPR151, GPX7,
H2AC19, H2BK1, HEATR9, HEPACAM, HES7, HORMAD1, HRH4, HSPA1L, HTR1B, HTR2C, HUWE1, IL17RD, IL36R, IL4I1, IMPA2, INSM1, INTS1, IRGM, ISM2, KCNA5, KIAA0408, KISS1, KLF1, KMT2E, KRTAP9-4,
LAMP5, LGALS7B, LOC124905976, LOC124906892, LOC728743, LOXHD1, LRRC3, LRRC74A, MAIP1, MEIS1, MEX3C, MGP, MIA, MMP19, MPPED2, MUC22, MYH13, MYO19, NAA16, NPIPB7, NR1D2, NTRK2, NUTM2A, NYAP2, ODF1,
OPRL1, OR10G3, OR1B1, OR1R1, OR4D9, OR7D2, ORM2, P2RX1, P2RX6, PATE2, PCDHA2, PCDHGB4, PDZD4, PHF24, PIGZ, PKD1L1, PLCXD3, PMIS2, PNLIP, PNOC, PNPLA1, POC1A, POU2AF1, PRDM1, PRDM12,
PRR18, PRSS22, PRSS37, PTCHD1, PYCR1, RAD51AP2, RCVRN, REM1, RHEX, RNASE11, RNF133, RPP40, RTL5, RTN4RL1, S100A14, SAC3D1, SAMD4B, SERPINA11, SIAH3, SLC1A4, SLC22A11, SLC25A41, SLC26A6, SLC28A3, SLC35G5,
SLC46A3, SLC4A1, SLCO2B1, SLITRK6, SMIM14, SNX8, SPDYE6, SPMAP1, SPOUT1, SRD5A2, STMN4, SULT1B1, SUN3, SYNM, TAS2R19, TAS2R30, TBX1, TCERG1L, TCF21, TCF7, TCHH, TGM7, THSD8, TICRR, TMA7,
TMEM178B, TMEM271, TMEM31, TRIM55, TRPV5, TSPAN32, TTC1, TYR, UBE2H, UHMK1, USP13, USP30, UTS2R, VCX3A, VPS13C, VTCN1, WNT3A, XCL1, XKR3, ZFP57, ZMYND10, ZNF566, ZNF593OS, ZNF662, ZNF784

Silenced gene: ZNF730
